Organism: Homo sapiens
Source: Enrichr library LINCS L1000 Chem Pert
Set type: genes differentially expressed after treatment with a drug or compound
Resource: https://clue.io/

Up-regulated or higher (103):
- ABCC3 (ATP binding cassette subfamily C member 3)
- ABHD4 (abhydrolase domain containing 4, N-acyl phospholipase B)
- ABLIM1 (actin binding LIM protein 1)
- ACKR3 (atypical chemokine receptor 3)
- ADGRG2 (adhesion G protein-coupled receptor G2)
- AKR1B10 (aldo-keto reductase family 1 member B10)
- ALDH1A1 (aldehyde dehydrogenase 1 family member A1)
- ALDH3A1 (aldehyde dehydrogenase 3 family member A1)
- ALDOC (aldolase, fructose-bisphosphate C)
- APOD (apolipoprotein D)
- ASS1 (argininosuccinate synthase 1)
- ATM (ATM serine/threonine kinase)
- BEX3 (brain expressed X-linked 3)
- BNIP3 (BCL2 interacting protein 3)
- CBLB (Cbl proto-oncogene B)
- CCNG2 (cyclin G2)
- CD55 (CD55 molecule (Cromer blood group))
- CFB (complement factor B)
- CFI (complement factor I)
- CLU (clusterin)
- CST3 (cystatin C)
- CTSH (cathepsin H)
- CXADR (CXADR cell adhesion molecule)
- DDIT4 (DNA damage inducible transcript 4)
- DDX3Y (DEAD-box helicase 3 Y-linked)
- DHCR24 (24-dehydrocholesterol reductase)
- DUSP4 (dual specificity phosphatase 4)
- EIF1AY (eukaryotic translation initiation factor 1A Y-linked)
- ETFB (electron transfer flavoprotein subunit beta)
- ETV1 (ETS variant transcription factor 1)
- F5 (coagulation factor V)
- FOXO4 (forkhead box O4)
- GCHFR (GTP cyclohydrolase I feedback regulator)
- GLRX (glutaredoxin)
- GOLGA8A (golgin A8 family member A)
- GOLGA8B (golgin A8 family member B)
- GPRC5C (G protein-coupled receptor class C group 5 member C)
- GRN (granulin precursor)
- GUSBP3 (GUSB pseudogene 3)
- HLA-DMA (major histocompatibility complex, class II, DM alpha)
- HLA-DPA1 (major histocompatibility complex, class II, DP alpha 1)
- HLA-DRA (major histocompatibility complex, class II, DR alpha)
- HMGCS1 (3-hydroxy-3-methylglutaryl-CoA synthase 1)
- HSPB8 (heat shock protein family B (small) member 8)
- IFNGR1 (interferon gamma receptor 1)
- IGFBP2 (insulin like growth factor binding protein 2)
- IKBKE (inhibitor of nuclear factor kappa B kinase subunit epsilon)
- IL1R1 (interleukin 1 receptor type 1)
- IRS1 (insulin receptor substrate 1)
- KDELR3 (KDEL endoplasmic reticulum protein retention receptor 3)
- KDM3A (lysine demethylase 3A)
- KDM5D (lysine demethylase 5D)
- LCN2 (lipocalin 2)
- LDLR (low density lipoprotein receptor)
- LDOC1 (LDOC1 regulator of NFKB signaling)
- LGALS3BP (galectin 3 binding protein)
- LIMCH1 (LIM and calponin homology domains 1)
- LTBP3 (latent transforming growth factor beta binding protein 3)
- LXN (latexin)
- LYZ (lysozyme)
- MDK (midkine)
- MEIS1 (Meis homeobox 1)
- MSMO1 (methylsterol monooxygenase 1)
- NFKBIA (NFKB inhibitor alpha)
- NIPSNAP1 (nipsnap homolog 1)
- NMRK1 (nicotinamide riboside kinase 1)
- NRCAM (neuronal cell adhesion molecule)
- NUPR1 (nuclear protein 1, transcriptional regulator)
- PBX1 (PBX homeobox 1)
- PBXIP1 (PBX homeobox interacting protein 1)
- PDGFRL (platelet derived growth factor receptor like)
- PLCB1 (phospholipase C beta 1)
- PON2 (paraoxonase 2)
- PRUNE2 (prune homolog 2 with BCH domain)
- PTPRG (protein tyrosine phosphatase receptor type G)
- RGCC (regulator of cell cycle)
- RNASE4 (ribonuclease A family member 4)
- RNASET2 (ribonuclease T2)
- ROBO1 (roundabout guidance receptor 1)
- RPS4Y1 (ribosomal protein S4 Y-linked 1)
- S100A8 (S100 calcium binding protein A8)
- SAT1 (spermidine/spermine N1-acetyltransferase 1)
- SCD (stearoyl-CoA desaturase)
- SERINC5 (serine incorporator 5)
- SERPINB1 (serpin family B member 1)
- SLC38A1 (solute carrier family 38 member 1)
- SLC7A11 (solute carrier family 7 member 11)
- SLPI (secretory leukocyte peptidase inhibitor)
- SNAP25 (synaptosome associated protein 25)
- SPOCK2 (SPARC (osteonectin), cwcv and kazal like domains proteoglycan 2)
- ST3GAL5 (ST3 beta-galactoside alpha-2,3-sialyltransferase 5)
- STC1 (stanniocalcin 1)
- SULT1C2 (sulfotransferase family 1C member 2)
- TBX3 (T-box transcription factor 3)
- TFPI (tissue factor pathway inhibitor)
- TM7SF2 (transmembrane 7 superfamily member 2)
- TMEM100 (transmembrane protein 100)
- TPP1 (tripeptidyl peptidase 1)
- TRIM2 (tripartite motif containing 2)
- TSC22D3 (TSC22 domain family member 3)
- VAT1 (vesicle amine transport 1)
- YPEL5 (yippee like 5)
- ZHX2 (zinc fingers and homeoboxes 2)

Down-regulated or lower (69):
- ADRB2 (adrenoceptor beta 2)
- ALDH1A3 (aldehyde dehydrogenase 1 family member A3)
- ANPEP (alanyl aminopeptidase, membrane)
- AURKA (aurora kinase A)
- AXL (AXL receptor tyrosine kinase)
- BIRC5 (baculoviral IAP repeat containing 5)
- BOP1 (BOP1 ribosomal biogenesis factor)
- BZW2 (basic leucine zipper and W2 domains 2)
- CA2 (carbonic anhydrase 2)
- CCNF (cyclin F)
- CCT2 (chaperonin containing TCP1 subunit 2)
- CDC20 (cell division cycle 20)
- CDC25A (cell division cycle 25A)
- CEP55 (centrosomal protein 55)
- CTPS1 (CTP synthase 1)
- DONSON (DNA replication fork stabilization factor DONSON)
- DTL (denticleless E3 ubiquitin protein ligase adapter)
- EFNB2 (ephrin B2)
- EIF1AX (eukaryotic translation initiation factor 1A X-linked)
- EIF2S3 (eukaryotic translation initiation factor 2 subunit gamma)
- EIF5A (eukaryotic translation initiation factor 5A)
- ENPP2 (ectonucleotide pyrophosphatase/phosphodiesterase 2)
- EZH2 (enhancer of zeste 2 polycomb repressive complex 2 subunit)
- FABP7 (fatty acid binding protein 7)
- FOSL1 (FOS like 1, AP-1 transcription factor subunit)
- FOXG1 (forkhead box G1)
- GGH (gamma-glutamyl hydrolase)
- GINS1 (GINS complex subunit 1)
- GINS2 (GINS complex subunit 2)
- HMGB2 (high mobility group box 2)
- HNRNPH1 (heterogeneous nuclear ribonucleoprotein H1)
- HNRNPL (heterogeneous nuclear ribonucleoprotein L)
- IGFBP7 (insulin like growth factor binding protein 7)
- IGLL1 (immunoglobulin lambda like polypeptide 1)
- ITGA6 (integrin subunit alpha 6)
- KRT14 (keratin 14)
- LDHB (lactate dehydrogenase B)
- LMNB2 (lamin B2)
- MCM10 (minichromosome maintenance 10 replication initiation factor)
- MCM2 (minichromosome maintenance complex component 2)
- MCM3 (minichromosome maintenance complex component 3)
- MCM4 (minichromosome maintenance complex component 4)
- MCM5 (minichromosome maintenance complex component 5)
- MCM6 (minichromosome maintenance complex component 6)
- MELK (maternal embryonic leucine zipper kinase)
- NOLC1 (nucleolar and coiled-body phosphoprotein 1)
- PARP2 (poly(ADP-ribose) polymerase 2)
- PLAC8 (placenta associated 8)
- PLK1 (polo like kinase 1)
- POLE2 (DNA polymerase epsilon 2, accessory subunit)
- PPAT (phosphoribosyl pyrophosphate amidotransferase)
- PRKAG2 (protein kinase AMP-activated non-catalytic subunit gamma 2)
- PSPH (phosphoserine phosphatase)
- RAD21 (RAD21 cohesin complex component)
- RBBP8 (RB binding protein 8, endonuclease)
- RCAN1 (regulator of calcineurin 1)
- SERPINE1 (serpin family E member 1)
- SLC43A3 (solute carrier family 43 member 3)
- SPDL1 (spindle apparatus coiled-coil protein 1)
- SRM (spermidine synthase)
- SUV39H1 (SUV39H1 histone lysine methyltransferase)
- TMPO (thymopoietin)
- TPX2 (TPX2 microtubule nucleation factor)
- TRIP13 (thyroid hormone receptor interactor 13)
- UAP1 (UDP-N-acetylglucosamine pyrophosphorylase 1)
- UBE2C (ubiquitin conjugating enzyme E2 C)
- USP1 (ubiquitin specific peptidase 1)
- VRK1 (VRK serine/threonine kinase 1)
- ZWINT (ZW10 interacting kinetochore protein)

Gene set: LJP006 MDAMB231 24H-dasatinib-0.12
